# BRD-K60870698_-666_HT29_6.0_h_10.0_um

Organism: Homo sapiens
Source: Harmonizome dataset LINCS L1000 CMAP Signatures of Differentially Expressed Genes for Small Molecules
Set type: small molecule perturbation
Association: gene-small molecule associations by differential expression of gene following small molecule perturbation
Measurement: gene expression by L1000 assay

Increased expression (134):
JUN, KLF6, S100P, AKR1C1, ZFP36, CDKN1A, MXI1, BMP2, DUSP1, EGR1, CD163, ALDOC, LY96, STC2, SMOX, RIOK3, TSPAN7, GARS1, KLF4, CXCL8, MAP1LC3B, IFRD1, MBNL2, FOSB, MAFF,
IGHMBP2, VEGFA, NFIL3, PLOD2, HES1, SAT1, HILPDA, CTSL, KLF10, XBP1, EPAS1, IER2, 1060P11.3, COXFA4L2, BHLHE40, DSE, SFN, STC1, ELL2, P4HA1, DNAJB9, GADD45B, SLC3A2, HMOX1, EGR3,
HBEGF, RNMT, BTG2, PCSK6, SCGB2A2, MT1H, HSPA13, MTHFD2, IER3, GADD45A, SELE, CCN5, MT1F, FOS, MIR22HG, GDF15, PLVAP, RLF, DEPP1, TGFBI, MT1G, NR4A1, TRIB1, CREB3L2, BNIP3L,
CHAC1, PHGDH, SLC7A11, SQSTM1, ME1, EGLN3, CLIC4, MT1E, IFI27, TXNRD1, NOTCH3, RHOB, TMEM45A, SLC1A4, TUBB2A, UPP1, DUSP5, SLC30A1, ACKR3, HBB, NPC1, DDIT4, DDIT3, TFF3, FHL2,
COMP, ATF4, SPAG4, CTH, DMTF1, THBD, INSIG1, TSC22D3, RCAN1, PFKFB3, SLC2A3, ADM, CFH, ASNS, PPP1R15A, ISG20, JUNB, SEL1L3, CD55, HSPA6, KLF2, ATF3, UAP1, BTG1, CFD,
VWF, KDM3A, TXNIP, IER5, EPRS1, MT1X, ARHGEF2, PFKP, PMAIP1

Decreased expression (31):
ANP32A, ANPEP, AURKA, B3GNT1, CCNA2, CCNB2, CCNF, CDC25A, CENPA, CTSH, DLGAP5, FARP1, FXYD2, GPD1L, GRB14, GTSE1, HOXA10, KIF20A, LDHB, NPM3, PAK4, PEG10, POSTN, PRUNE2, SLC3A1,
SUV39H1, TLE1, TOP2A, TRAPPC3, ZDHHC11, ZNF185
